Organism: Homo sapiens
Source: Enrichr library LINCS L1000 Chem Pert
Set type: genes differentially expressed after treatment with a drug or compound
Resource: https://clue.io/

Up-regulated or higher (53):
BIN3-IT1, PPIA, MLEC, KLHL26, IL17RC, MCM3AP, KIAA0319L, NR4A2, ITGB5, IFNW1, TRD, TRAF5, KRT16, CDC14A, KLK8, PRNP, DNAJC6, AAGAB, WASHC5, HAVCR1, ITCH, PRAMEF11, IGF1R, ARID4B, PTPN21,
NRF1, ALOX5AP, KLF9, TNFRSF11B, KLHL20, MBTPS1, FYN, LYST, WASHC3, LDOC1, RAB11FIP2, PAFAH1B1, TCF3, KCNQ2, PTGDR, LETM1, ITIH3, DTNA, RPL4, ID4, ALPK1, DTX2, ZNF148, PTMA, PDE4DIP,
PPFIBP2, CD3E, ANXA11

Down-regulated or lower (48):
C6orf62 APOC4 B3GAT1 IFNA2 CEACAM5 PRKAR1B CHKA PNLIPRP2 H2AC11 NTRK2 CCL18 CD81 CAPRIN2 AMACR CLDN18 LBR ARPP19 ACACA C9 CCDC25 HSD17B12 DOK4 CEACAM6 FAM135A FASTKD2
CD69 CEP83 FXR1 TIMCC RASGRF1 B4GALT4 OR2W1 DYNC2LI1 IARS2 CIB2 BFAR ABCA2 ADGRB1 H3C11 WDR26 ASGR2 BAHD1 MPC2 ITGAE ERAP1 CYB5B BABAM2 RARB

Gene set: CPC015 ASC 24H-praziquantel-10.0
